Experiment: MBD2 KO MOUSE GSE48653 CREEDSID GENE 1051 DOWN
Species: Mus musculus (genes given as human orthologs)
Database: ChEA3 benchmark signatures
Content: genes that go down after a single transcription factor is knocked out, knocked down or overexpressed (GEO study)

Genes (120):
SUOX HCST XIST JUNB CCL1 RAB37 GSTM4 ITGA7 CD3G TNFRSF18 CCR8 CCR9 ATP6V0E2 PGLYRP2 PRDM5 ZDHHC2 SLC14A1 TTC39C ZSCAN2 CCR6 LFNG DTX3 MDFIC FGF13 CXCR3
GBP7 CD44 CTSW TRIM13 ARHGEF5 TNF SIT1 KCNA3 RRAD SLC22A2 LTB ARL4C CD96 P2RX7 LPXN EPHX1 RASSF1 LRIG1 SYTL1 BCL2L15 ARL2BP RBL2 SDCBP2 NCKAP1 BATF
JAK3 SHISA5 GIMAP7 CISH SYTL2 SYT11 GIMAP3P LCLAT1 GIMAP6 SLC39A4 LTA BTG2 PTGER4 MGMT GPR34 SAPCD1 GBP6 RNF43 PDZK1IP1 ARMC7 RGS16 IFNG TNFRSF25 TNFSF11 S100A4
TBXA2R NRP1 RNF167 SPOCK2 GIMAP4 TRIM59 FYB1 PRRT1 PENK CXCR6 ICOS SLC7A10 CD200R1 CTLA4 EBI3 CAPN3 GRIK5 ACSBG1 DDX60 TKTL1 GPM6B TSPAN32 RARG MBD2 NTN4
CD83 LCK MXRA8 DUSP7 FOXP3 ACTG2 PTGER2 KCNN4 KCNH2 IZUMO1R TNFRSF4 CASP4 DGKA EPHB6 CASP1 GNB5 IKZF4 RTF2 GBP3 GATA3
